Perturbed factor: KDM5A (DataSet_03_316)
Species: Homo sapiens
Database: KnockTF
Method: differential expression after knockdown or knockout of a transcription factor or cofactor; direction is not given

Most changed genes, in the source's order (500):
RIT2 SLITRK5 CDKN1A PRICKLE2 C2orf80 TMEM71 TCEAL7 MIAT STMN4 SYNPO2L RTN1 SCG2 SHROOM2 SYTL2 DUSP10 TRPM8 SYNGR3 TMSB4X ZNF204P ELMO1 LY96 C4orf46 HDC BTBD8 TYRP1
XKR4 PKIB LRRN4CL IL13RA2 MN1 LOC100190986 STC1 DENND2A RHEBL1 DACT1 LOC728392 FRMD4A TRIM71 PCDH8 NDRG1 AKR1C3 ANKRD36B BFSP1 PGM2L1 SYT17 PLAU DUSP4 CPE SPARCL1 ECM1
PTH2R LOC285419 ART3 DUSP5 LOC100272216 MALAT1 H4C8 CPAP LAT2 GPR37 CAPN3 CRYAB RNF182 RNF128 S100A16 IP6K3 GEM ELOVL7 HEY1 ENPP6 GTF2H2B MAP7D2 CREB5 TLR4 RALYL
ITGB1 CARNMT1 KIF5C RABL3 PRRX1 DCX ISG20 COL16A1 S100A2 CORO2A SNN VANGL2 SLC39A1 GPR137C FZD3 FAM184A BAZ2B UGT8 PTPRD ANKHD1 PLEKHH2 PSD3 TLR1 PRMT3 SCN4B
HRK LRRC17 HSD17B6 AKAP12 C3orf70 PMAIP1 GPR137B PAPSS2 CLMN FBLIM1 SUCLG2 KDM5A BTBD18 AGT ZNF678 FAM114A1 DLEU1 RAB3B OFD1 ZNF271P DUSP6 GPR158 TRIB2 PCP4 C1QTNF2
IGFBP2 SOAT2 LGI2 TMEM121 LBH KLHDC8A DGKI ESRP1 NHS ANXA2 NALF1 GPX7 CTNNBIP1 SLC12A8 CAV1 EGFEM1P S100A4 SGMS1 EVI2A SCN1A CRIP2 TNFSF4 DAPL1 MAP1B ARHGEF10
ZIC2 PTPN3 CKS1B DEPDC1B ABCA5 BTBD3 KLHDC8B SLC2A3 TPST2 DKFZP586I1420 ZNF426 ARL4C PAK6 ENPP4 BTG2 PLPP3 IGSF5 DGKG SFRP2 ITM2A SEMA6A CDC6 TRAPPC10 SPRY2 SPMIP4
TNFRSF19 EDNRB CDKN1C SLC26A6 DAAM1 PBX3 MCM10 LYRM7 TAF4B SORL1 GADD45A RGS14 DIP2C LGR5 NUMB EMP3 CASQ1 UGP2 PREX1 OTUD6B TP53INP2 MOSPD2 DICER1 ZNF100 GCNT2
SYT11 OSGEPL1 MND1 NEUROD1 JAKMIP2 COQ3 COL9A3 TECRL HEG1 JAZF1 S100A11 TOX TMED2 OSR2 NINJ2 ZNF559 PLCD4 NXPH1 ZDHHC20 ASB5 HMGN5 RFTN2 SPRY4 LRRTM2 CXADR
ABCA12 GNG5 H3C6 PROX1 SERINC5 ARAP3 FRMD6 SLC16A1 NCAN BRI3BP DLK1 LRRIQ3 SCG3 SEMA5A SSH1 PUDP KBTBD11 PSMA3-AS1 IRF9 RHOU DNAAF9 HES4 BACE2 CDC23 SOX8
TOP6BL CARD6 PLAT ZFAND6 CDC42EP3 FERMT2 ZNF267 MTMR9 NUAK1 ITM2C MYO5B SLC4A8 WDR49 TNNI3K PRSS12 SLC16A4 PLPPR4 STK17A SLAIN1 IPO4 CASP3 PDLIM3 SOX9 PIGW MYO3B
SLC17A5 EAF1 CFAP263 EIF2S1 ABR ZNF823 LYPLA1 ATP6V1H PODXL TMEM100 GUF1 LOC145474 MAGI2 FOS GEMIN5 ACOX2 TBX21 MTMR6 PCDH7 LCOR DNAJB9 GRAMD4 DEGS1 FKBP14 PGAP1
NBEA PLPP1 CRIM1 PLK4 FERMT1 MISO1 PTGFRN ISG15 NEIL3 DOCK4 A2M ME2 ANKLE1 GLIPR2 SPDYE2 DUSP16 KLF4 PCDHB16 SLC26A4 PAK3 AEBP2 PXDN TMCO1 KCTD12 ASAP2
GAS2 PRPH SYTL5 MAOA SUV39H2 SUMF2 ADGRG6 JAKMIP1 SLC29A1 RBM6 NDFIP2 ANXA2P2 RIT1 HPSE PAX6 RPS27 S100A10 BRCA2 EPHB3 PLEKHA2 HMOX1 ACSBG1 TAGLN2 CCDC3 TNFSF13B
NAIP RHOG OMA1 SS18 ZNF704 KLF7 PTP4A1 NXT2 CLU STK3 PPFIA4 SRGAP2 MAP1LC3C PARP8 PTGR2 TACC2 EGLN3 PRR16 MAD2L1 SLITRK2 DKK3 NIP7 MNS1 FAIM ANXA1
HLF DHRS11 DBNDD1 FNBP1 KCTD13 LIAS C11orf96 MATR3 TOX2 ZBTB42 LMNB1 ZNF569 PLEKHG1 LRRC58 ETV1 IGFBP7 UBASH3B TNC NUDT19 PDLIM1 MYBPC1 MED20 TK1 LRFN1 FITM2
GCLM ATCAY TRIO CCDC117 SLC35D3 SLC25A18 KCNS3 GLIPR1 FBLN5 TRPC1 PPP1R1C PROS1 KIAA1191 RBM5 FBXO25 PEX7 COPS7A TAF15 ATP8B1 MACF1 KCND2 USP32 DNM1 FZD6 COL15A1
MAFF RPIA NOAZFP TPPP3 MRAP2 MFSD6 GAP43 LOC728819 EFNA1 HKDC1 MTRR ARHGEF7 CENPH NR4A2 BCL2L2 SLN FAM114A2 CDC45 ZDHHC23 EFHC1 FHL1 TRA2A KLF2 CDH19 TIMP4
REV3L HAP1 IFNAR1 FXN SALL1 APOLD1 ORC1 FTSJ1 ARHGEF26 KIF15 ZNF300 RAB6B ENPP5 TYW3 TGFBR3 UNG BST2 TIMP1 GALM CITED1 MEF2A ZNF616 OPRD1 PMS2P5 ELF1
CTSC CYP24A1 LHFPL2 TRAF3IP2 DNAL4 QPCT PRMT6 AGAP4 RFXAP RBMS1 TSEN15 E2F8 GALNT5 OR7E37P MTFP1 ALDH1L2 ARHGEF6 MYO5C IRF7 ASAP1 LHFPL3 ETFDH SLC26A11 TPP1 ZNF813
